Set: BRD-K21996189
Species: Homo sapiens
Database: Harmonizome dataset LINCS L1000 CMAP Chemical Perturbation Consensus Signatures
Set type: small molecule perturbation
Association: gene-small molecule associations by differential expression of gene following small molecule perturbation
Measurement: gene expression by L1000 assay

Increased expression (354):
CLDN8, HSD17B2, HESX1, ZNF410, PJA1, LAMA3, TSPAN2, GAN, ZNF484, PKDREJ, SEC22A, NDUFAF5, CGRRF1, EXOC6B, MAP2K5, LINS1, NPY2R, CCDC121, FGF12, GCG, INSL5, FAM204A, TPH1, SLC15A2, GKN1,
ZCCHC4, MMP28, ZBTB3, TLK2, WDR76, VEZT, DLGAP2, ATP8B4, GPR85, PNLIPRP2, ARL14, PIWIL1, UNG, NR5A2, ZBTB6, GOLT1B, FLAD1, MCF2L2, RNF128, VSIG10, THAP9, SNX29P2, SLC26A3, C3orf52, AP4S1,
DBR1, CCDC144A, EIF5A2, R3HCC1L, CTAGE1, RBM12B, PRSS3, SLC30A10, PHLPP2, CDY1, DR1, CCL27, OR2B2, C10orf88, CYSLTR1, PDP1, PGGT1B, AP4E1, GPATCH2L, CERS6, ERO1B, CA4, RNPS1, RFC5, TAF1A,
PMCHL1, ZNF639, PSPH, XIAP, YIPF4, CST3, PRTN3, C1orf50, THAP1, PLA2G1B, CENPQ, DHFRP3, LINC00474, ZSCAN5A, NLRP3, FPGT, SMAD5, WDR25, LRRC2, HIKESHI, HCRTR2, EMC8, TPMT, SIGLEC6, ZNF362,
MAPKAPK5-AS1, LAIR1, RECQL, ELANE, ZNF770, CDC40, G3BP2, OR7E24, BCL10, ALKBH1, TAF13, KPNA5, TIPIN, TMEM11, MAX, MKKS, SNX16, FKBP14, CACNG3, PCTP, RNF34, HTR2A, KRTAP2-4, CHGB, TANK,
DCXR, PNLIP, ABRAXAS2, HBS1L, DCAF17, AQP8, MSTN, NPPB, CDH9, ADAM3A, ZSCAN31, METTL2B, SCG5, TIPRL, BLZF1, SLC35A5, SYK, ATP5ME, MRPL52, LAMTOR3, LIPF, DSC1, CYLC2, ZXDB, OXSM,
STAP2, HAND2, ATRAID, SLC39A14, DSG1, DPM3, BDKRB1, SERPINI2, TDRD1, SUPT7L, PIGN, CA2, GATA6, MS4A12, KCNJ5, INPP5B, ACTR10, MIS12, CXCL12, PKNOX1, KLK1, COX11, TMED2, ANKRD46, HERC4,
ABHD18, RAB27B, PARPBP, SYCP1, CCL7, EFNB1, SPRYD7, COL17A1, PLCXD1, ZNF480, NDUFB4, UNC50, DCK, CFLAR, UTS2, MYO7B, COPS3, LRRC37A3, SPINK1, LDAH, ITPKA, IST1, ANKRD7, NDUFC1, IL18,
AIPL1, RPS13, RPL30, GPRASP3, TAS2R10, CPA1, IFNA2, UQCRH, UBE2K, SEC61G, B3GALT1, HEATR3, SPTLC1, MTERF3, ZNF189, PMCH, CCL8, SPINT3, GRWD1, ZFY, TMEM50B, ZNF23, LY6G6C, JAM2, ATG16L1,
GEMIN2, UQCR11, ZNF107, MTM1, PLXNA2, MTMR8, CDC42EP3, PLPBP, ANGEL1, JUN, TEX11, DDO, ZNF223, SMG8, CYLC1, SSTR2, CT62, ENTREP2, KIN, AZU1, GMNN, PRR5L, FOXJ2, SUPT4H1, ANAPC10,
MT1F, DCX, ABCD4, TRIM23, MAGEB3, FBXO4, RAVER2, ANXA10, CCT4, ATXN3, CTNNA2, SETMAR, EDEM3, UBE2I, TASL, ATP8B3, RPS27, PARP2, CRYGB, NGDN, RCHY1, MYNN, RAB3GAP1, MGST2, SLC28A2,
SGCG, CTSG, SLC18A1, METTL25B, IMPG1, PPY, PCSK1, CNOT7, ZCCHC10, RETN, ABI3BP, GNAI1, CLCA1, TMEM164, DAD1, TRMT2B, RAD52, RAD51B, CBLL1, MTF2, DNAJB4, GPBP1L1, UBE2D3, EAF2, SHB,
BSN, RAB14, NOVA1, RIC8B, CELA2B, UCN, USB1, ITPR1, TWIST1, CYP20A1, MARCHF7, AKAP10, INKA2, AUNIP, OMD, KCNV1, ACAD8, CELA2A, COIL, ADTRP, CSN1S1, ADCY10, EGLN1, TOM1L1, IPPK,
DDIT3, TYW2, EIF4E2, RFC1, EIF5, MYCN, ZBED8, IGFLR1, USP53, TMEM33, MUC6, CHRNB4, UBE2W, BCO1, PTGFR, METTL8, TAF1B, DUSP12, KRTAP4-7, CHP2, CYP17A1, KPNA1, MROH9, NTSR2, KCTD9,
SUV39H2, DTWD1, TIMM8A, HRH4

Decreased expression (238):
MAL, GRAP2, ERBB3, GALNT2, KAZN, FAM149A, TPPP3, CEP250, UBL3, TEKT2, NOTCH3, CENPF, TGM2, NKX3-1, CLDN4, ZFHX3, DOCK9, RUNX3, EPB41L2, TEX28, DDX21, IFT88, CYP2D7, GPRC5A, DST,
ZMYND10, CROCC, CCNE1, ELOVL5, MUC5B, KCNC3, MFAP2, DENND1C, EIF4G1, TPX2, PTPRU, POMT1, OSBPL10, FOLH1B, TPD52, OTOF, KANK2, SHOX, IFITM1, ADGRL1, LRRC32, ELN, ZAP70, SPON2, FXYD3,
PIGB, TTLL1, NINL, TRRAP, TPM1, KLK3, CD3D, SLC22A7, SOX13, IQSEC1, ITPK1, ENPEP, CAPN3, TUBB1, CD247, DNAI2, MPDZ, CD81, NR2F2, COL11A2, ITGB1, PAX5, COL4A1, DNAI1, PPT2,
ADGRE5, SUPT20H, MATN1, AEBP1, ESPL1, MXRA8, RCBTB2, CHERP, DLX6, MPRIP, TSNAXIP1, TPR, LBR, PIERCE1, LEF1, IK, ITPR3, ALMS1, CFAP45, COL18A1, ASF1B, DDX39A, TACSTD2, NSD1, CRH,
PLCB4, TRPV4, PDE3B, CD8A, GPRC5C, DNAI7, RAI14, PTP4A3, KHDRBS1, RRP1B, HES1, COL6A2, FSTL1, RAMP3, TRIP13, CLOCK, LCAT, PRB3, NID2, MUC4, LHFPL6, ERICH1, RASL12, URB1, GDPD5,
CKAP5, CHD3, DTNB, KLC2, MCAM, BGN, PRR5, FNBP4, PAQR6, LRBA, PLAG1, LOXL2, PLXND1, SLC6A12, EPS8L1, MUC1, APPBP2, ETNK2, CTAG2, AMHR2, SPAG8, PCDHA3, DNM1, ABCC6, PCDH17,
PZP, MYH7B, PTPN12, LPO, IL5RA, C22orf46P, NPAS2, VWF, HIP1, JAG2, AQP5, APBA2, PRAMEF11, RANBP2, KRT81, KLF3, PYGL, LAMB2, SASH3, PRSS22, ICOSLG, PRB1, BAG1, KPNA3, A4GALT,
COL5A2, FBRS, CPED1, SIT1, FOXN1, ADAM20, EXTL1, DNAH3, KIF5C, CHST3, CDC25B, PPP6R2, GRK4, PLXDC1, RHBDF1, TCERG1, DNAH9, OSBPL9, INO80D, DLEC1, TNC, PTPRCAP, PITX1, CFAP298, TBL2,
COL6A3, CLXN, LIMK1, LPP, CYFIP2, MAP1B, TENM1, NEFH, PGLYRP4, MELTF, DNAAF11, DNAH6, CFAP74, DNAAF1, GPR37L1, BCL7B, OVOL1, PRB4, CCR1, MAP3K19, ATAD3A, BASP1, FEZ1, PARN, ZNF215,
CSPG4, NLRP2, PYGB, UBXN4, OPLAH, KATNIP, CUL7, CD3G, NSUN5, PLCG1, LMX1B, SLC1A6, MS4A1
